SETD9
Homo sapiens, Harmonizome dataset CM4AI KOLF21J CRISPRi Gene Perturbation Atlas

SET domain containing 9.  (NCBI Entrez Gene Database, 133383)

Set type: gene perturbation
Association: gene-gene perturbation associations by differential expression of gene A following perturbation of gene B
Measurement: gene expression by RNA-seq

Increased expression (244):
CRB1, CLCNKB, TSKS, CD70, SLCO2B1, SPP2, FRK, OOSP1, HCLS1, DRD4, CDH10, DNAJC5G, MYEOV, C9orf43, CCN3, MAGEC3, CIMAP1D, LOC124903233, GALR3, CXorf65, PODN, AMTN, SMCO3, SLC15A5, ADH1C,
C4A, CILP, FGD2, GPR55, LIPN, OR52A5, CELF3, MAGEA3, DNASE1L2, FOXA1, TNFSF13, ADAD2, FGF6, IL2RA, LGALSL, S100A2, LOC124900192, MYO1G, UMODL1, HLA-DPA1, STEAP4, KHDC3L, RGPD4, PNLDC1, TMEM71,
BIRC3, FAM221B, PCDHGA12, LYNX1, SPINT3, PRDM13, MYO7B, NHERF4, TMIGD1, MYZAP, TMPRSS6, PROZ, LY6H, LY6K, HTR3E, TAF1L, NDP, TRPC7, H3-5, H2BK1, LOC124903372, OR52P1, DNAAF6, PPP1R2C, DUSP29,
KASH5, RTL9, LINC02268, LRRC70, TIMD4, PCDHA2, RS1, OR2A1, ISM2, TBX20, RAET1G, SLC22A16, FABP9, CD5, NKX2-5, MAG, OR10K1, CCR9, SLC12A3, RASAL3, TBX3, LRIT3, TMCO2, C10orf67, LDHAL6B,
ALB, ANXA2R, KLHL41, CGB1, GBA3, CMTM2, PCDHGA4, MYH7B, CYBB, ZMYND10, PCDHGA2, F11, NTSR2, RBBP8NL, TSPAN15, THBD, PCDHGB4, FNDC1, CCL24, CAMK2B, CTAGE9, HPX, HSD17B13, EBLN1, NCR3,
KCNF1, OXGR1, IL36R, MAB21L3, COX6A2, VAV1, TMEM132D, ADGRF5, SLITRK6, PLA2G4D, PLD1, OR6B1, TAT, SSX3, KLK7, IRX1, GP1BB, KCNK15, TMEM213, ZNF398, ADRA2A, ASCL1, SDSL, PSMA8, ABCD2,
POTEF, ZCCHC12, SP140L, P2RX3, CLCA1, GPBAR1, IL22RA2, CD22, SLC51B, DMRT1, CXorf58, C1orf174, ANKRD13B, SH3BP5L, DUSP22, TSLIG3A, GOLGA6L10, NEK11, OR2A7, ARFGEF2, SYN3, CASP9, EXOG, SART1, DESI1,
JAM2, ENPEP, POLR1C, CDC42EP1, ZNF345, KLHL34, METTL16, USP42, ABLIM3, CCDC175, KIF19, AP5M1, TBC1D25, LTBR, PHETA1, CIC, SIX4, PHLPP2, ZBTB3, TSPAN4, HIC2, RAB4A, HSPA8, DYNC1I2, TMEM150C,
DNAJC16, CBLL1, SPATA2L, SOS1, RBBP5, PDCD4, SLC12A2, PINLYP, EEF1AKMT3, HEATR3, LRPAP1, ZNF496, TPP2, ZNF282, TSBP1, ZNF34, SIRPA, NAV1, NXT1, MAP4K3, UBA5, RAD21, BIRC5, HTRA1, PSEN1,
CTBP2, IRAK1BP1, CA5B, WDPCP, KLK13, ELP6, RPAP1, SERPINI1, PRDM11, NDUFS1, ZC3H10, AKAP7, PIMREG, ABHD8, ZNF585B, SMIM13, PAK4, QSER1, SV2B

Decreased expression (117):
- ART3 (ADP-ribosyltransferase 3 (inactive))
- LDHD (lactate dehydrogenase D)
- HBQ1 (hemoglobin subunit theta 1)
- MEIS2 (Meis homeobox 2)
- RAB40A (RAB40A, member RAS oncogene family)
- TAMALIN (trafficking regulator and scaffold protein tamalin)
- HLA-DQB1 (major histocompatibility complex, class II, DQ beta 1)
- SLC28A2 (solute carrier family 28 member 2)
- CEP97 (centrosomal protein 97)
- GUCY2F (guanylate cyclase 2F, retinal)
- LRRIQ4 (leucine rich repeats and IQ motif containing 4)
- CRYGA (crystallin gamma A)
- SERTM1 (serine rich and transmembrane domain containing 1)
- HIGD1B (HIG1 hypoxia inducible domain family member 1B)
- TSGA13 (testis specific 13)
- MS4A12 (membrane spanning 4-domains A12)
- TCF19 (transcription factor 19)
- CEP295NL (CEP295 N-terminal like)
- BMP8B (bone morphogenetic protein 8b)
- MRPL53 (mitochondrial ribosomal protein L53)
- PRRT1B (proline rich transmembrane protein 1B)
- GREP1 (glycine rich extracellular protein 1)
- TMEM238L (transmembrane protein 238 like)
- NSG2 (neuronal vesicle trafficking associated 2)
- PNLIPRP1 (pancreatic lipase related protein 1)
- CFAP99 (cilia and flagella associated protein 99)
- PLCXD3 (phosphatidylinositol specific phospholipase C X domain containing 3)
- NPAP1 (nuclear pore associated protein 1)
- SERPINA10 (serpin family A member 10)
- SLC46A2 (solute carrier family 46 member 2)
- CNTNAP4 (contactin associated protein family member 4)
- GLRA1 (glycine receptor alpha 1)
- SNTN (sentan, cilia apical structure protein)
- PLSCR2 (phospholipid scramblase 2)
- NLRC3 (NLR family CARD domain containing 3)
- AMIGO1 (adhesion molecule with Ig like domain 1)
- NOX1 (NADPH oxidase 1)
- MYADML2 (myeloid associated differentiation marker like 2)
- ABTB1 (ankyrin repeat and BTB domain containing 1)
- KLK5 (kallikrein related peptidase 5)
- LMOD3 (leiomodin 3)
- ZNF547 (zinc finger protein 547)
- KCP (kielin cysteine rich BMP regulator)
- MFSD6L (major facilitator superfamily domain containing 6 like)
- ADM5 (adrenomedullin 5 (putative))
- APOBEC3B (apolipoprotein B mRNA editing enzyme catalytic subunit 3B)
- GPNMB (glycoprotein nmb)
- NAT1 (N-acetyltransferase 1)
- PSD4 (pleckstrin and Sec7 domain containing 4)
- H4C2 (H4 clustered histone 2)
- ADPRHL1 (ADP-ribosylhydrolase like 1)
- PCDH20 (protocadherin 20)
- DENND2D (DENN domain containing 2D)
- TSPAN3 (tetraspanin 3)
- GPR180 (G protein-coupled receptor 180)
- BOD1L1 (biorientation of chromosomes in cell division 1 like 1)
- ASCC3 (activating signal cointegrator 1 complex subunit 3)
- CIMAP3 (ciliary microtubule associated protein 3)
- RIOK3 (RIO kinase 3)
- DRC8 (dynein regulatory complex subunit 8)
- NDUFC1 (NADH:ubiquinone oxidoreductase subunit C1)
- HLA-DMB (major histocompatibility complex, class II, DM beta)
- SPDYE16 (speedy/RINGO cell cycle regulator family member E16)
- RCSD1 (RCSD domain containing 1)
- MYH10 (myosin heavy chain 10)
- COLGALT1 (collagen beta(1-O)galactosyltransferase 1)
- MPZL1 (myelin protein zero like 1)
- MAGI1 (membrane associated guanylate kinase, WW and PDZ domain containing 1)
- UTP14A (UTP14A small subunit processome component)
- RTL6 (retrotransposon Gag like 6)
- NFASC (neurofascin)
- DOLPP1 (dolichyldiphosphatase 1)
- DNAL4 (dynein axonemal light chain 4)
- AGBL1 (AGBL carboxypeptidase 1)
- SHBG (sex hormone binding globulin)
- TRIL (TLR4 interactor with leucine rich repeats)
- PPARG (peroxisome proliferator activated receptor gamma)
- GLS2 (glutaminase 2)
- TPH2 (tryptophan hydroxylase 2)
- PGRMC1 (progesterone receptor membrane component 1)
- TIGAR (TP53 induced glycolysis regulatory phosphatase)
- NOTCH2NLC (notch 2 N-terminal like C)
- POLR2I (RNA polymerase II subunit I)
- BCL2L10 (BCL2 like 10)
- PCBP1 (poly(rC) binding protein 1)
- CFAP69 (cilia and flagella associated protein 69)
- C1orf115 (chromosome 1 open reading frame 115)
- BDH2 (3-hydroxybutyrate dehydrogenase 2)
- NRG2 (neuregulin 2)
- ADRA1D (adrenoceptor alpha 1D)
- C6orf141 (chromosome 6 open reading frame 141)
- YME1L1 (YME1 like 1 ATPase)
- OR6A2 (olfactory receptor family 6 subfamily A member 2)
- TMEM190 (transmembrane protein 190)
- COPS9 (COP9 signalosome subunit 9)
- KIAA1143 (KIAA1143)
- FN3K (fructosamine 3 kinase)
- TPRA1 (transmembrane protein adipocyte associated 1)
- ZNF786 (zinc finger protein 786)
- ELMO3 (engulfment and cell motility 3)
- LGALS1 (galectin 1)
- RNF8 (ring finger protein 8)
- VPS41 (VPS41 subunit of HOPS complex)
- EIF1AD (eukaryotic translation initiation factor 1A domain containing)
- DNM1 (dynamin 1)
- DCLK1 (doublecortin like kinase 1)
- ZNF501 (zinc finger protein 501)
- EIF2AK2 (eukaryotic translation initiation factor 2 alpha kinase 2)
- C3orf18 (chromosome 3 open reading frame 18)
- CNN3 (calponin 3)
- PATL2 (PAT1 homolog 2)
- DNAJB14 (DnaJ heat shock protein family (Hsp40) member B14)
- ORC6 (origin recognition complex subunit 6)
- STAG2 (STAG2 cohesin complex component)
- KIRREL2 (kirre like nephrin family adhesion molecule 2)
- ETV7 (ETS variant transcription factor 7)
- TNS2 (tensin 2)
